Lead (II) Acetate-200 mg/kg in Saline-Rat-Liver-3d
Rattus norvegicus, Enrichr library DrugMatrix

Set type: genes differentially expressed in rat or human cells and tissues after a compound
Resource: https://ntp.niehs.nih.gov/drugmatrix/

Up-regulated or higher (268):
A2m, Acaa2, Acadm, Acsl4, Acta2, Acyp1, Afp, Ahcy, Akap4, Akr1c14, Akr1d1, Akr7a3, Alb, Ammecr1l, Ang, Apoa1, Apoa2, Apoa5, Apoc1, Arg1, Atad3a, Tat, Atp5f1a, Atp5mc1, Atp5pb,
Atp6v1f, Atp6v1h, Azgp1, Babam2, Bri3, Btf3, Bzw1, C1qa, C1qbp, C5h1orf174, Calm2, Ccdc86, Ccl6, Cdh17, Cdk9, Cdo1, Cdv3l1, Cela1, Cert1, Cfap20, Cfi, Ciapin1, Cib2, Cisd1, Cks1b,
Cldn3, Cmbl, Col4a1, Cops9, Cox7a2l, Cpb2, Cpt1a, Csad, Cstb, Ctsh, Ctsl, Cyb5a, Cyp2c22, Cyp3a18, Cyp3a23-3a1, Cyp4f6, Ddx1, Ddx27, Decr1, Degs1, Dnaja2, Dnajb9, Uox, Dsp, Ebpl,
Eef1e1, Eif2s1, Eif2s2, Eif3g, Eif4a1, Eif5, Emc3, Enpp2, Ephx1, Etf1, Fabp7, Fam98a, Farsb, Fetub, Fkbp5, Fmo1, Fmo3, Fmo5, Gadd45gip1, Gc, Gch1, Gemin6, Glul, Gnmt, Gpat4,
Grpel1, Gsr, Gsta2, Gsta3, Gstt3, Hacl1, Hadh, Hadhb, Herpud1, Hp, Hprt1, Hsd17b2, Hsd17b6, HSD3B, Hspa8, Icam1, Immt, Imp3, Inmt, Ipo7, Isca2, Itih4, Itpa, Ivns1abp, Jagn1,
Jtb, Klf9, Klkb1, Kti12, Lamp1, Ldha, Ldhal1, Lmbrd1, LOC679725, Map2k5, Mat1a, Mat2b, Mbl1, Mcee, Mfsd2a, Mgp, Mgst1, Mpc1, Mrpl16, Mrpl17, Mrpl32, Mrpl43, Mrps25, Mrps35, Msrb1,
Mtch2, Mtss1, Ncl-ps1, Ndufa5, Ndufb11, Nedd8, Nifk, Nipsnap1, Npc2, Npm1, Nr1i2, Nudt4, Nupr1, Paox, Pbld1, Pcbp1, Pccb, Pfdn1, Pfdn5, Pfkfb1, Pgam1, Pigr, Pigu, Pkp2, Plbd2,
Plpp2, Pnpla2, Pc, Pold4, Polg2, Polr2i, Pon1, Ppa1, Ppcs, Ppif, Ppp2ca, Prdx1, Proc, Psma2, Psma6, Psmb10, Psmb7, Pttg1ip, Pum3, Pxmp4, Rab11a, Rab5if, Rarres2, Rbbp7, Rcl1,
Rdh16, Retreg1, RGD1561181, RGD1563521, Rheb, Rnase4, Rnd2, Rpl10a, Rpl12, Rpl23, Rpl6, Rps10, Rps11, Rps17, Rps19, Rps20, Rps6, Rraga, Rsl1d1, Sar1b, Sdhd, Sds, Sec23b, Serpina3n, Serpind1,
Slc22a1, Slc25a3, Slc25a30, Slc25a33, Slc37a4, Slc3a2, Slc40a1, Smad5, Smim14, Spp2, Srm, Tars1, Tbca, Timcc, Timm10, Timm17a, Timm23, Timm8a1, Tmed2, Tmem126a, Tmem14c, Tmem205, Tmem256, Tmt1a, Tp53i13,
Tpt1, Trir, Ttc1, Txn1, Uba2, Ube2b, Ube2g2, Ube2v2, Ung, Uqcrc2, Usp18, Usp5, Uxt, Vdac3, Vps29, Wdr12, Wfdc2, Zfand6

Down-regulated or lower (332):
Aadac, Aadat, Abcc6, Abtb2, Acads, Acadvl, Acly, Acox2, Acp2, Acsl1, Acsl3, Acss2, Adh1c, Adora3, Adtrp, Agpat2, Agxt2, Ak3, Akr1a1, Alad, Alas2, Alcam, Aldh3a2, Amfr, Ankrd13c,
Aox1, Apcs, Apoe, Apoo, Arap1, Arhgap8, Arhgef19, As3mt, Asic3, Atp5f1c, Atp5mc2, Atp5mc3, Atp5po, Avpr1a, Baat, Banf1, Bckdhb, Bkgd, Bmal1, Btbd2, C13h1orf115, C18h18orf32, C3, C4bpa, C4bpb,
C9, Ca3, Calm3, Carhsp1, Cd14, Cdh1, CES5, Chchd3, Chka, Cideb, Cisd3, Clu, Cmc1, Cmtr1, Comt, Copz1, Cox7b, Cp, Cpeb4, Creld2, Crot, Ctdsp1, Cth, Ctsc, Cxcl12,
Cxxc5, Cyp1a2, Cyp2c11, Cyp2c6, Cyp2e1, Cyp2f4, Cyp51, Cyp7a1, Dab2ip, Ddc, Dennd2b, Dgat2, Dhrs3, Diaph1, Dlc1, Dnaaf9, Dnpep, Dpp4, Dusp2, Ebp, Echdc2, Echs1, Eci3, Ei24, Enpp3,
Etfb, F10, Faap24, Fabp1, Fah, Fahd2a, Fam120a, Fasn, Fbp1, Fbxo7, Fbxw5, Fdft1, Fgb, Fndc3a, Ftcd, Fth1, G6pc1, Gamt, Gbe1, Gck, Gckr, Ghdc, Gk, Glod5, Grhpr,
Gsap, Gucy1b2, H1f0, Haao, Hacd2, Hal, Havcr1, Helz2, Hibadh, Hmga2, Hmgcs1, Hnrnpm, Hpn, Hrg, Hspa5, Hspe1, Idi1, Inhbe, Insig2, Ip6k1, Irf2bpl, Ivd, Jun, Kank1, Kcna2,
Kdelr1, Kdelr2, Pnp, Kynu, Lamp2, Lcat, Lcn2, Lhpp, Lman1, LOC100125365, LOC120101643, LOC685548, Lsr, Lypla1, Lypla2, Mal2, Manba, Maob, Me1, Mgat3, Mgat4b, Mrfap1, Mrps16, Mrps5, Msmo1,
Mst1, Mtarc2, Mvd, Mvk, Mxd4, Myd88, Myh9, Napa, Ndufa3, Ndufb10, Nfib, Nit1, Nlgn2, Nomo1, Notch2, Nptxr, Nr1h4, Nrep, Nsdhl, Oaf, Orm1, Os9, Osgin1, Otc, P4hb,
Pabir1, Pacc1, Papss2, Parp16, Pck1, Pdia3, Pdia4, Pecr, Pemt, Pex5, Pgap6, Pgk1, Pgrmc1, Pgrmc2, Phb2, Phlda3, Pitpnb, Pkdcc, Pkig, Pklr, Plaat3, Plau, Plg, Plpp3, Pmvk,
Pnrc1, Popdc2, Ppdpf, Ppp1r3c, Ppp4r3a, Prelid1, Prlr, Prodh2, Prph, Psme2, Psmg1, Pts, Pxmp2, R3hdm2, Rab38, Rai14, Rbis, Rbm25l1, Rbm8a, Rcbtb2, Retsat, Rfc1, RGD1565157, Rida, Rmnd5a,
Rnf10, Rpl18, Rps3a, Rps8, Rrp7a, S100b, Scp2, Sdhb, Selenbp1, Selenop, Selenow, Septin9, Serp1, Serpina3c, Serping1, Sert1, Sft2d2, Shmt2, Sigmar1, Slc10a1, Slc19a2, Slc22a18, Slc27a2, Slc39a8, Slpi,
Smap2, Smco4, Smpd1, Snw1, Snx3, Sod1, Sod2, Sparc, Spon2, Srd5a1, St3gal6, Stac3, Stt3b, Sub1, Sult1a1, SULT1C1, Sult1e1, Sult2a1, Swi5, Tacr1, Tcea3, Tent2, Thap3, Tln2, Tmed9,
Tmem135, Tmem150a, Tmem176a, Tmpo, Tnfrsf9, Tollip, Tpsb2, Tram1, Trim5, Tsc22d1, Tsku, Tst, Ttn, Tubb4b, Ube2f, Ubqln1, Ugp2, Upb1, Uqcrh, Urod, Use1, Vegfa, Vkorc1, Vps51, Vtn,
Wsb2, Xpo7, Xylb, Ythdf1, Zfp36l1, Zfx, Znrf1
